Organism: Homo sapiens
Source: Enrichr library LINCS L1000 Chem Pert
Set type: genes differentially expressed after treatment with a drug or compound
Resource: https://clue.io/

Up-regulated or higher (131):
ABCA1, ADAMTS7, ADAP1, ADGRE5, ADM, ADRA1A, AK2, AKAP8L, AMZ2, ANKRD12, APOE, AQP1, ARHGAP33, ARHGAP35, ARHGEF6, ARID4B, ARL4D, ARL6IP1, ASB4, ASRGL1, ASXL2, ATG9A, ATP2B2, ATXN2L, AURKA,
BAP1, BBX, BCL6, BHLHE40, BRF2, BTD, C11orf71, C5, CACNA1I, CACNB2, CAPZA2, CARMIL1, CASP6, CCDC144A, CCDC59, CCHCR1, CCKBR, CCL25, CCND1, CD44, CLN3, CNOT6, COL1A1, CREB3L1, CTSE,
CUL3, DICER1, DNAI2, DSN1, DUSP7, EAF2, EN1, EPOR, EPS8, ESR1, FAIM, FN1, G6PC2, GNAS, GOLGA1, GPR22, GTF2E2, HDAC6, HEBP1, HEMK1, HLF, HLTF, HNF4A, HNF4G, HSP90B1,
HSPH1, IGHM, ITGB3, KBTBD2, KIF18B, KIF5C, LAMB4, LAP3, LHX1, LINC00115, LST1, MNAT1, NABP1, NOTCH1, NPBWR2, NPEPL1, NPHP4, NQO2, NR2F6, NUDT7, NUP214, P4HTM, PHGDH, PKLR, PKP3,
PLCB3, PLS1, PLXNA1, PMP22, PMPCA, PMS2P5, PMVK, PNLIPRP2, PPP1R14B, PRCP, PTK2B, RAP2A, RARB, RASGRP3, RBMX, REEP4, REEP5, RFPL2, RPA1, RPL18, RREB1, SLC26A1, SLC27A3, SOX11, SPACA9,
ST3GAL6, TMT1A, TOB2, WNT7A, WSB2, ZNF586

Down-regulated or lower (50):
- ID4 (inhibitor of DNA binding 4)
- COX7B (cytochrome c oxidase subunit 7B)
- AP3S2 (adaptor related protein complex 3 subunit sigma 2)
- PFKL (phosphofructokinase, liver type)
- ARL6IP4 (ARF like GTPase 6 interacting protein 4)
- DRD2 (dopamine receptor D2)
- GPR25 (G protein-coupled receptor 25)
- ARHGAP26 (Rho GTPase activating protein 26)
- CYSLTR2 (cysteinyl leukotriene receptor 2)
- ID2 (inhibitor of DNA binding 2)
- BMP7 (bone morphogenetic protein 7)
- PPP1R17 (protein phosphatase 1 regulatory subunit 17)
- ACO2 (aconitase 2)
- EYA2 (EYA transcriptional coactivator and phosphatase 2)
- NPM1 (nucleophosmin 1)
- BABAM2 (BRISC and BRCA1 A complex member 2)
- PAICS (phosphoribosylaminoimidazole carboxylase and phosphoribosylaminoimidazolesuccinocarboxamide synthase)
- STX1A (syntaxin 1A)
- CHIC2 (cysteine rich hydrophobic domain 2)
- CCDC33 (coiled-coil domain containing 33)
- RXYLT1 (ribitol xylosyltransferase 1)
- ZNF83 (zinc finger protein 83)
- DDX19A (DEAD-box helicase 19A)
- DRAM1 (DNA damage regulated autophagy modulator 1)
- COL8A1 (collagen type VIII alpha 1 chain)
- CALM1 (calmodulin 1)
- EPHA4 (EPH receptor A4)
- ATP5PF (ATP synthase peripheral stalk subunit F6)
- ACKR2 (atypical chemokine receptor 2)
- HHEX (hematopoietically expressed homeobox)
- CLDN7 (claudin 7)
- DAXX (death domain associated protein)
- ARID5B (AT-rich interaction domain 5B)
- AQP1 (aquaporin 1 (Colton blood group))
- ASB1 (ankyrin repeat and SOCS box containing 1)
- PAX8 (paired box 8)
- PMAIP1 (phorbol-12-myristate-13-acetate-induced protein 1)
- DPYD (dihydropyrimidine dehydrogenase)
- SNAP25 (synaptosome associated protein 25)
- ZNF862 (zinc finger protein 862)
- APRT (adenine phosphoribosyltransferase)
- CD55 (CD55 molecule (Cromer blood group))
- NRG1 (neuregulin 1)
- CLPP (caseinolytic mitochondrial matrix peptidase proteolytic subunit)
- BAD (BCL2 associated agonist of cell death)
- RAB31 (RAB31, member RAS oncogene family)
- PRDX6 (peroxiredoxin 6)
- DNTTIP2 (deoxynucleotidyltransferase terminal interacting protein 2)
- ZNF821 (zinc finger protein 821)
- CCDC40 (coiled-coil domain 40 molecular ruler complex subunit)

Set: CPC006 EFO27 6H-manumycin a-9.08
